Organism: Homo sapiens
Source: Harmonizome dataset CMAP Signatures of Differentially Expressed Genes for Small Molecules
Set type: small molecule perturbation
Association: gene-small molecule associations by differential expression of gene following small molecule perturbation
Measurement: gene expression by microarray

Increased expression (98):
NF1, NME5, BAZ2A, THBS4, VCL, SP4, HAAO, SVIL, TPM3, GPR17, PRMT2, MAN2A2, ERG, BDKRB1, CALB2, MMP25, FGF1, FRY, SIGLEC6, SLC7A8, ERG28, HSD17B6, RIMS2, GK3, RUNX1,
CYP39A1, MSR1, CYP3A43, SYCE1L, PSORS1C1, CEACAM6, OPRL1, S1PR1, MYL4, PKNOX2, KIF13A, POU5F1B, ADH7, PSG1, SLC34A2, GNAO1, SCN1A, CCT6B, PPIL2, COL9A2, RCE1, DRD2, ACACB, LRRFIP1, PITPNM1,
ABCG1, CLEC5A, SEMA4A, TIMELESS, OLAH, TBX1, ESRRG, KCNS1, NXPH3, SLC16A5, CD86, TLR4, VTN, FUT5, MED25, LBP, TTC12, ARSD, CASP10, TCL6, ATP9A, PHLPP2, MAP7D3, SLC26A4, ING4,
SRD5A2, PTGER3, APC2, AIM2, FKRP, GK, SLC44A1, FETUB, EPB41L5, CD40, IRS4, GNAQ, RAD23B, EHD2, CD52, CACNA1D, AOC2, DHX34, GH1, RALGAPA1, TP63, FGF12, MYO15A

Decreased expression (99):
- ALDH2 (aldehyde dehydrogenase 2 family member)
- ARHGAP45 (Rho GTPase activating protein 45)
- ARL15 (ARF like GTPase 15)
- ATP7B (ATPase copper transporting beta)
- BACH2 (BACH transcriptional regulator 2)
- BEND5 (BEN domain containing 5)
- BGLAP (bone gamma-carboxyglutamate protein)
- C1RL (complement C1r subcomponent like)
- C9orf40 (chromosome 9 open reading frame 40)
- CDH7 (cadherin 7)
- CDKL3 (cyclin dependent kinase like 3)
- CDT1 (chromatin licensing and DNA replication factor 1)
- CHEK2 (checkpoint kinase 2)
- CLCA1 (chloride channel accessory 1)
- CLEC2B (C-type lectin domain family 2 member B)
- CPED1 (cadherin like and PC-esterase domain containing 1)
- CTC1 (CST telomere replication complex component 1)
- CXCL3 (C-X-C motif chemokine ligand 3)
- DBF4B (DBF4B-CDC7 kinase regulatory subunit)
- EEIG1 (estrogen-induced osteoclastogenesis regulator 1)
- ELP6 (elongator acetyltransferase complex subunit 6)
- ERCC2 (ERCC excision repair 2, TFIIH core complex helicase subunit)
- ERMAP (erythroblast membrane associated protein (Scianna blood group))
- FAT4 (FAT atypical cadherin 4)
- FGF13 (fibroblast growth factor 13)
- FIRRM (FIGNL1 interacting regulator of recombination and mitosis)
- FMOD (fibromodulin)
- FRS3 (fibroblast growth factor receptor substrate 3)
- GAN (gigaxonin)
- GAREM1 (GRB2 associated regulator of MAPK1 subtype 1)
- H1-3 (H1.3 linker histone, cluster member)
- H3C8 (H3 clustered histone 8)
- HOXC10 (homeobox C10)
- HSD17B14 (hydroxysteroid 17-beta dehydrogenase 14)
- IFT54 (intraflagellar transport 54)
- IL17RA (interleukin 17 receptor A)
- IL4R (interleukin 4 receptor)
- INO80D (INO80 complex subunit D)
- ISYNA1 (inositol-3-phosphate synthase 1)
- KCNMB4 (potassium calcium-activated channel subfamily M regulatory beta subunit 4)
- KRT75 (keratin 75)
- LIMS2 (LIM zinc finger domain containing 2)
- LNPEP (leucyl and cystinyl aminopeptidase)
- LPCAT3 (lysophosphatidylcholine acyltransferase 3)
- LSM14B (LSM family member 14B)
- MFGE8 (milk fat globule EGF and factor V/VIII domain containing)
- MFHAS1 (multifunctional ROCO family signaling regulator 1)
- MGAT4A (alpha-1,3-mannosyl-glycoprotein 4-beta-N-acetylglucosaminyltransferase A)
- MMRN2 (multimerin 2)
- MYL9 (myosin light chain 9)
- MYO1F (myosin IF)
- NDRG4 (NDRG family member 4)
- NKX3-2 (NK3 homeobox 2)
- OPA3 (outer mitochondrial membrane lipid metabolism regulator OPA3)
- OSMR (oncostatin M receptor)
- P2RY6 (pyrimidinergic receptor P2Y6)
- PCDH17 (protocadherin 17)
- PHEX (phosphate regulating endopeptidase X-linked)
- PIK3R2 (phosphoinositide-3-kinase regulatory subunit 2)
- PIM1 (Pim-1 proto-oncogene, serine/threonine kinase)
- PLA2G15 (phospholipase A2 group XV)
- PLD3 (phospholipase D family member 3)
- PODXL2 (podocalyxin like 2)
- POMT2 (protein O-mannosyltransferase 2)
- PPP1R26 (protein phosphatase 1 regulatory subunit 26)
- PPP4R3B (protein phosphatase 4 regulatory subunit 3B)
- PTPRH (protein tyrosine phosphatase receptor type H)
- RAB3A (RAB3A, member RAS oncogene family)
- RGCC (regulator of cell cycle)
- RHOBTB1 (Rho related BTB domain containing 1)
- RHOBTB2 (Rho related BTB domain containing 2)
- RIBC2 (RIB43A domain with coiled-coils 2)
- RIPK1 (receptor interacting serine/threonine kinase 1)
- RPP25 (ribonuclease P/MRP subunit p25)
- RUSC2 (RUN and SH3 domain containing 2)
- SARS2 (seryl-tRNA synthetase 2, mitochondrial)
- SERPINB2 (serpin family B member 2)
- SERPINI1 (serpin family I member 1)
- SLC46A3 (solute carrier family 46 member 3)
- STAG3 (STAG3 cohesin complex component)
- STARD5 (StAR related lipid transfer domain containing 5)
- SUGCT (succinyl-CoA:glutarate-CoA transferase)
- SULT2B1 (sulfotransferase family 2B member 1)
- TBC1D17 (TBC1 domain family member 17)
- TMEM177 (transmembrane protein 177)
- TMSB15A (thymosin beta 15A)
- TOM1 (target of myb1 membrane trafficking protein)
- TRAF2 (TNF receptor associated factor 2)
- TUBA4B (tubulin alpha 4b)
- USB1 (U6 snRNA biogenesis phosphodiesterase 1)
- WNT10B (Wnt family member 10B)
- ZNF205 (zinc finger protein 205)
- ZNF254 (zinc finger protein 254)
- ZNF492 (zinc finger protein 492)
- ZNF668 (zinc finger protein 668)
- ZNF702P (zinc finger protein 702, pseudogene)
- ZNF768 (zinc finger protein 768)
- ZNF778 (zinc finger protein 778)
- ZNF84 (zinc finger protein 84)

Gene set: oxytetracycline-5772
